# Influenza A_mouse_blood, 2 days post-infection_GSE57384_microbe:300

Organism: Mus musculus
Source: Enrichr library Microbe Perturbations from GEO
Set type: genes differentially expressed after infection
Resource: http://www.ncbi.nlm.nih.gov/geo/

Up-regulated or higher (386):
Gbp9, IL1F9, Lamp2, Kdm7a, Dtx3l, Cd22, Wfdc17, C5ar1, Atf3, Dbi, Zyx, Cd300lf, Cd79b, Mmp9, Trim30b, Rac2, Sell, Csf2rb, Il2rb, Erg28, Picalm, Nmi, Parp14, Ppbp, Prkar2b,
Plek, Sdcbp, Itgb2, Sp140l1, Cd79a, Cd38, Dgat1, Bst2, H2-T23, Lilrb4a, Ifi211, Glrx, Crip1, Atp6v1f, Anxa2, Rab7, Fkbp2, Pcmtd1, Cd53, Gvin4, Irgm1, Krtcap2, Dynlt1a, Saa3, Herc6,
Ctss, Igha, Psme2, Chil3, Gpi1, Snapc5, Lgals3bp, Arpc1b, Tap1, Rps12, C3, Fam177a, Nap1l1, Ly6c1, Cd9, A530040E14Rik, Asprv1, Rsu1, Samhd1, Capg, Lcn2, Grn, Ifi30, Mrpl30, Irgm2,
S100a4, Gpr65, Rps29, Gm5424, Bcap31, Ifi47, Srgn, Ptpn12, Cd180, Litaf, Mcl1, Cox5a, Gvin1, Cd19, Ceacam1, Eif2ak2, Phf11c, Igkv1-135, Irf7, Lgalsl, Fcrl5, Mir682, Il1b, Ubl3, Capzb,
Pou2af1, Dusp1, Usp18, Wfdc21, Trafd1, Rn4.5s, Cox4i1, Myadm, Birc3, Slfn2, Lrg1, Plaat3, Oas1a, Gbp3, Ndufs5, Arpc3, Alox5ap, H2-L, Ptprj, Sh3bgrl3, G6pdx, Dazap2, Lilra6, Themis2, Zbp1,
H2-Ab1, Rpl36, Pygl, Trim30a, Ptgs2, Psme1, Retnlg, Cpt1a, Trim30d, Ifit3b, Ccnd2, Ltf, Actg1, Camp, Psmb8, Rtcb, Clec1b, Itgam, Cyba, Atp5f1e, Ifi27l2a, Plaur, Ifit2, Mrgpra2a, Sp140l2,
Mpeg1, Ly6e, Tmem123, Bcl2a1a, Arrdc3, Gbp11, Eno1, Pcbd2, Isg20, Chmp2a, Rasa3, Smdt1, Ftl1, Emp3, Psme2b, Myl6, Plp2, Lgals9, Gzmb, Oas3, Cst3, Mpo, Pgk1, Xaf1, Gimap7,
Malsu1, Ear1, Pfdn5, Fgl2, Cd44, Sirpa, Cpne3, Etfb, Skap2, Cstdc4, Lifr, Nfkbiz, Pglyrp1, Ndrg3, Tgtp1, S100a11, Trem1, Alox12, 9930111J21Rik2, Ckap4, Abhd17b, S100a9, Trappc6b, Psmb9, Ifi203,
Taldo1, Fxyd5, Gm5177, Tlr7, Atp6v0c, Trim25, Ifitm6, Pira2, Fpr2, Clu, S100a8, Grina, Oas2, Pram1, Tagln2, Slfn4, Vim, Nudt4, Chmp4b, Igkv1-117, Stat1, Gm10684, H2-T24, H2-Aa, Psmd14,
Ms4a1, Plbd1, Csf3r, Txnip, Sppl2a, Rnf213, Clic1, Aldoa, Casp4, Itm2b, Ifi213, Myl9, Trmt112, Slfn1, Gm7609, Gabarap, Aldh2, Gsr, Il1r2, Msrb1, S100a6, Clec4d, Mrps21, Gnai2, Gbp7,
Samd9l, Cd52, Pdia4, Iqgap1, Stat3, Gvin-ps3, Usp25, Ngp, Pnp2, Cap1, Tmbim4, Arl8a, Rtp4, Cxcr2, Fau, AI607873, Gbp2, Ly6a, Lsp1, Apobec1, Snrpd3, Pdcd6, Mmp8, Vamp8, Ctsz,
Sp100, Prps1, Fcer1g, Cd74, Rplp1, Txndc17, Gda, Tyrobp, Bag1, Txn1, AB124611, Rpl22, Fos, Ifit1, Thbs1, Clec4e, Bank1, Calm1, Trim34a, Phf11d, Rpsa, Trim5, Fam111a, Scpep1, Csprs,
Cald1, Ly86, Slfn8, D17H6S56E-5, Cd37, Cxcl2, Ptpn22, Ahnak, Ddx60, Rpl13, Coro1b, Nt5c3, Map4k1, H2-DMa, Casp8, Jaml, Anxa1, BC094916, Btg1, Snrnp25, Ifitm2, H2-Eb1, Ifi35, Mela, Mcemp1,
Gm5431, Rassf4, Rps10, Oasl2, BC005685, Zfp36, Map1lc3b, Hdc, Irf9, Gm12250, Bin3, Rsad2, H2bc4, Pqbp1, Tor3a, LOC433053, Mx2, Pml, Ifit3, Fis1, 1810009A15Rik, Unc93b1, Acod1, Ifitm1, Stat2,
Srp54c, Ifi209, Mitd1, Serp1, Cox17, Rigi, Bola2, Cybb, Gng11, Phf11a, Arhgef12, Ifih1, Ccl6, Idh3g, Myc, Apobec3, Sp140, Snap23, Pgd, Lilrb4b, Plac8, Evi2a, Hp, Hcls1, Slpi,
Lyn, Fcgr4, Mtpn, S100a10, Dstn, Nme2, Plscr1, Lsm12, Lgals1, Ifitm3, Nfil3

Down-regulated or lower (214):
Dnai4 Echdc1 H4c1 Tmem258 Nktr Stmn1 Phxr4 Slc9a9 Snrpf Cd27 Ddx5 Slc38a2 Mki67 Ogt Prrc2c Srrm2 Epb41 Hbs1l Sesn1 Gm15466 Vezf1 Snora3 Oga Cbl Gbp8
Strbp Cox7c-ps1 Ikzf1 Anp32b Dgkz Snrnp70 Cd3g H2az2 Cd8b1 Tpt1 Chd3 Ythdc1 Clk3 Mm2pr Mns1 Sh3kbp1 Med13 Rhoh Rala Gm10825 Kctd13 Sh2d1a Ddx17 Tex261 AY036118
Eif5 Hnrnph3 Iws1 Atrx Mier1 Rag1 Tex52 Anp32e Snord14e A630038E17Rik Snora31 Snora30 Tubb5 Aqp11 Dctn5 Hba-a1 AI504432 Smarce1 Dusp10 4632427E13Rik Rorc Lat Snora75 Bclaf1 Rock1
Glcci1 Dynlrb1 Trim59 Wnk1 Tcf12 Txlng Ptprc Dntt Creb1 H2bc11 H4c3 Oser1 H4c9 Lck Pnisr Trav4d-4 Clk4 Myb Rps17 Cd28 Luc7l3 Nipbl Cx3cr1 Itm2a Polr2l
Znrf1 H4c2 Aftph Hnrnpk Cd8a Fyb1 Srsf3 A130014H13Rik Kras Rn7sk Lbh Rbm8a Arhgdib Endou H2bc13 Ube2d2a Arl6ip1 Pum2 Ptma Dhx15 Snord104 Itpr2 Thy1 Cxcl13 Pcna
Themis 1700001K23Rik 2610005L07Rik Mir703 Rsrc2 Ccr9 D230041D01Rik Nxf1 Mtf2 Rnase6 Cxcl1 Sf1 Rs5-8s1 Lef1 Hnrnpa2b1 Ptbp2 Ccdc181 Satb1 Dnajb4 Cul3 Tox Dusp22 Pan3 Chd2 Cpsf6
Mir207 Slc25a36 Tcf7 Hnrnpf Clk1 Snord53 Ugcg Smc4 H2az1 Prpf4b Xkrx Atp5mc3 Rpl30 Trp53inp1 Hbb-bt Hnrnpa3 mt-Co2 Snora5c Fubp1 Apoe Dek Hnrnph1 Ciart Ube2d3 Smad2
Atp6-ps Sod1 Cpeb4 Ezh2 Arpp21 Xlr4c Bex3 Malat1 Hnrnpu Top2b Mgst2 Rras2 Tcim Chtop Arl4a Taf15 Mapk1ip1l Rad21 H2bc7 Nsg2 Hmgb2 Dpf2 Tcf20 Snora23 Srsf5
Iftap Cd3e Sfpq Supt20 AI503316 Tfrc Snord95 Tra2b Mbnl1 Rbm39 D130062J21Rik Anp32a Cnot1 Pabpc1

Study: GSE57384
